Gene list: FBXO21
Organism: Homo sapiens
Source: Harmonizome dataset CM4AI KOLF21J CRISPRi Gene Perturbation Atlas
Set type: gene perturbation
Association: gene-gene perturbation associations by differential expression of gene A following perturbation of gene B
Measurement: gene expression by RNA-seq
F-box protein 21. This gene encodes a member of the F-box protein family which is characterized by an approximately 40 amino acid motif, the F-box. The F-box proteins constitute one of the four subunits of ubiquitin protein ligase complex called SCFs (SKP1-cullin-F-box), which function in phosphorylation-dependent ubiquitination. The F-box proteins are divided into 3 classes: Fbws containing WD-40 domains, Fbls containing leucine-rich repeats, and Fbxs containing either different protein-protein interaction modules or no recognizable motifs. The protein encoded by this gene belongs to the Fbxs class. Alternative splicing of this gene generates 2 transcript variants. [provided by RefSeq, Jul 2008] (NCBI Entrez Gene Database, 23014)

Increased expression (333):
OR2A7, CD19, CELF3, RSPH6A, SPINK4, SPINK6, TNFRSF6B, NXPH3, AKR1C2, ZEB2, NOD2, RRAD, IQCC, OR10A2, SLC25A45, QRFPR, KLRK1, ENTHD1, GNLY, CFHR5, CFHR3, GJA5, GJA4, TMPRSS11F, UPK3A,
UPK3B, ELF4, MYBPHL, CSRP3, CHADL, NIPSNAP3B, OR5B12, ALOX15, SLC46A1, GJB3, OSBPL7, KCNIP3, KCNE1, CRX, TTLL8, CX3CR1, KYNU, CCDC38, TMEM121, NPIPA8, LRRC61, ATOH1, CYP26A1, MPL, BMP1,
BMP4, GLRA3, PRODH, TNFRSF9, HBA1, DSG3, PTH2, ADAM33, C6orf52, OLIG1, NOL3, COL8A1, SSTR5, TNFSF13, GPR21, MYCT1, KCNRG, TRIM72, BSX, PGBD4, LOC124909439, CCDC198, LORICRIN, CCDC9B, PSPN,
PCDHGA9, YPEL4, ROPN1L, CLDN14, BNC1, SPI1, RHCG, DNAAF1, KRT86, SPRR2F, FMO1, CBLIF, CLXN, HJV, SPATA31G1, SPMAP1, SPEGNB, ANKRD42-DT, PNMA8C, ZNF593OS, SMIM35, OR52P1, CFAP73, GLYATL1B, MEIOSIN,
CHCT1, DUSP29, SPACDR, RTL5, PKD2L1, SLC2A2, KCNAB3, S1PR1, SIM2, CXCL14, CYP3A4, DSCAML1, CATSPERD, CALCA, GOLGA6L4, MAL, AMBP, CLDN9, PCDHB10, ACTL10, ZNF436, KLRF1, C1QL2, NPFF, WDR64,
GRAP, OR51M1, IMPG2, FAM228A, HTR3C, ABCA8, CDKL4, GPR83, PABPC1L2A, FAM131C, OPN5, C3, PLB1, CLDN23, TMEM229B, TCF21, WFDC5, GOLGA6D, TAC4, SPINK9, PSKH2, EMP1, MUC16, KCNN4, IL1B,
CHI3L2, PCDH17, SLC22A24, ALS2CL, ZCCHC18, ZFP92, TMEM61, LCN2, ZMYND12, MAGEB17, SPRN, SERPIND1, KRT17, NPIPB15, CCL27, NIM1K, SOWAHD, RGS11, UBQLNL, OTC, ADORA1, ARR3, CXCR2, TEX12, FAM135B,
NPPA, KCTD19, ADAP1, OPTC, CPN2, LRRN4, DRC1, LIF, CCDC170, LRRC24, LY6G6C, MZB1, DMRTB1, CFI, NLRP14, MOG, SEL1L2, SPATA9, SVOP, PTPN22, ZC3H12D, RBM20, SMIM18, VAV1, PRSS38,
IP6K3, PENK, DAPL1, ADGRD1, OR5B2, LHX5, LYPD2, PHOX2A, ADAM20, ZBED6, GCM1, RERGL, ACADL, OR56B4, TEX38, OR5A1, GLTPD2, POTEF, CACNA2D4, RTN4RL1, PITX2, CASR, ZPLD1, PADI3, TRAF3IP3,
POPDC2, A1CF, ZBBX, ATP6V0D2, ICAM4, GRM6, EPX, OR56A5, MYL7, SPHK1, CARNS1, C9orf50, ANKRD33, CLEC14A, DBX1, CYP4A22, OR6J1, TOPAZ1, EGFL6, TCEAL1, FBXO8, GPR3, FMNL1, OLFML2B, PCSK1N,
TMEM254, EIF1AD, GABRB1, SAPCD1, ZNF121, SLAIN1, PTPRN, MRM3, POLE2, LSM2, PDGFRL, RUNDC3A, HPSE2, ZSWIM5, PRKDC, H1-3, TMEM218, SKA3, CDK5RAP2, MGA, HAVCR2, LGALS14, ZNF76, RBMX2, SHISA2,
NTPCR, MOB2, BCLAF3, DUS2, NIPSNAP1, ZNF883, ANXA5, LRRC4C, C6orf163, FOXI3, LRRC51, RNASE4, BGLAP, PCDHGA7, HSBP1L1, SMOC1, MUC1, RAB33A, H4C6, DPYSL5, SUPT6H, CYP27A1, SEL1L3, TAFA4, LACTB2,
L3MBTL3, PTPRT, CHCHD2, SNX16, TAB2, GNPTG, JTB, CTTNBP2, AKR1A1, EPB41, ATXN7, CPEB4, ZBTB3, ZNF649, UBQLN4, PROM1, EFHC1, MYH14, PEF1, CMTM6, HERC1, PUS7, MGAT4B, TGFB1, COX7B,
ZNF879, KLK1, PPP1R9B, CLPTM1, GYS1, PPP1R16A, TMEM38B, CDK2AP2

Decreased expression (144):
- C1orf202 (chromosome 1 open reading frame 202)
- ADAMTSL4 (ADAMTS like 4)
- OXTR (oxytocin receptor)
- ZNF550 (zinc finger protein 550)
- HEPHL1 (hephaestin like 1)
- FAM216B (family with sequence similarity 216 member B)
- BMP2 (bone morphogenetic protein 2)
- ETV7 (ETS variant transcription factor 7)
- OTX1 (orthodenticle homeobox 1)
- TMEM81 (transmembrane protein 81)
- FLNC (filamin C)
- TMEM213 (transmembrane protein 213)
- PPP1R3E (protein phosphatase 1 regulatory subunit 3E)
- OTOGL (otogelin like)
- ABCD1 (ATP binding cassette subfamily D member 1)
- CEACAM19 (CEA cell adhesion molecule 19)
- PNCK (pregnancy up-regulated nonubiquitous CaM kinase)
- SLC16A6 (solute carrier family 16 member 6)
- ERFE (erythroferrone)
- H4C2 (H4 clustered histone 2)
- CPLANE2 (ciliogenesis and planar polarity effector complex subunit 2)
- FCSK (fucose kinase)
- CCHCR1 (coiled-coil alpha-helical rod protein 1)
- SPATC1 (spermatogenesis and centriole associated 1)
- PLEKHD1 (pleckstrin homology and coiled-coil domain containing D1)
- ULBP3 (UL16 binding protein 3)
- PEX12 (peroxisomal biogenesis factor 12)
- PYDC1 (pyrin domain containing 1)
- KLHL32 (kelch like family member 32)
- TOR4A (torsin family 4 member A)
- SPAM1 (sperm adhesion molecule 1)
- MICALL2 (MICAL like 2)
- KCNJ2 (potassium inwardly rectifying channel subfamily J member 2)
- HHAT (hedgehog acyltransferase)
- CCDC74B (coiled-coil domain containing 74B)
- NAT2 (N-acetyltransferase 2)
- INSL6 (insulin like 6)
- GPR146 (G protein-coupled receptor 146)
- SLC22A2 (solute carrier family 22 member 2)
- DCPH1 (damage control phosphatase 1)
- DRD4 (dopamine receptor D4)
- CEND1 (cell cycle exit and neuronal differentiation 1)
- ZDHHC11B (zDHHC palmitoyltransferase 11B (putative))
- NCR1 (natural cytotoxicity triggering receptor 1)
- CCDC158 (coiled-coil domain containing 158)
- IDI2 (isopentenyl-diphosphate delta isomerase 2)
- RNF139 (ring finger protein 139)
- AKAP5 (A-kinase anchoring protein 5)
- TCEAL8 (transcription elongation factor A like 8)
- PPCDC (phosphopantothenoylcysteine decarboxylase)
- CALCOCO1 (calcium binding and coiled-coil domain 1)
- KIAA0319 (KIAA0319)
- SPDYA (speedy/RINGO cell cycle regulator family member A)
- RNF43 (ring finger protein 43)
- CDC42 (cell division cycle 42)
- C1QL1 (complement C1q like 1)
- CDK4 (cyclin dependent kinase 4)
- TMEM121B (transmembrane protein 121B)
- LSS (lanosterol synthase)
- SPAG5 (sperm associated antigen 5)
- SLC2A6 (solute carrier family 2 member 6)
- HOOK2 (hook microtubule tethering protein 2)
- ZNF562 (zinc finger protein 562)
- BCAM (basal cell adhesion molecule (Lutheran blood group))
- POLR2J (RNA polymerase II subunit J)
- RPS29 (ribosomal protein S29)
- HAS2 (hyaluronan synthase 2)
- ARRDC4 (arrestin domain containing 4)
- FPGT (fucose-1-phosphate guanylyltransferase)
- VPS37D (VPS37D subunit of ESCRT-I)
- ILDR1 (immunoglobulin like domain containing receptor 1)
- IL6ST-DT (IL6ST divergent transcript)
- PTGES3L (prostaglandin E synthase 3 like)
- CCDC175 (coiled-coil domain containing 175)
- CYB561D1 (cytochrome b561 family member D1)
- ZNF284 (zinc finger protein 284)
- RASIP1 (Ras interacting protein 1)
- DYRK1A (dual specificity tyrosine phosphorylation regulated kinase 1A)
- HEATR5B (HEAT repeat containing 5B)
- LEO1 (LEO1 component of Paf1/RNA polymerase II complex)
- GPX7 (glutathione peroxidase 7)
- ERG28 (ergosterol biosynthesis 28 homolog)
- USP47 (ubiquitin specific peptidase 47)
- LIN7B (lin-7 cell polarity scaffold B)
- PHYHIP (phytanoyl-CoA 2-hydroxylase interacting protein)
- TAS2R20 (taste 2 receptor member 20)
- MUC19 (mucin 19, oligomeric (gene/pseudogene))
- MSRB1 (methionine sulfoxide reductase B1)
- SNW1 (SNW domain containing 1)
- MRPS21 (mitochondrial ribosomal protein S21)
- PRIM1 (DNA primase subunit 1)
- MED13 (mediator complex subunit 13)
- PDCL3 (phosducin like 3)
- FBXO21 (F-box protein 21)
- FAT1 (FAT atypical cadherin 1)
- ZNF263 (zinc finger protein 263)
- MRPL35 (mitochondrial ribosomal protein L35)
- CMPK1 (cytidine/uridine monophosphate kinase 1)
- DGKH (diacylglycerol kinase eta)
- WDR89 (WD repeat domain 89)
- SREK1IP1 (SREK1 interacting protein 1)
- FBXW2 (F-box and WD repeat domain containing 2)
- FBXO41 (F-box protein 41)
- RBKS (ribokinase)
- ZNF84 (zinc finger protein 84)
- PLCH1 (phospholipase C eta 1)
- SH3GL1 (SH3 domain containing GRB2 like 1, endophilin A2)
- PARM1 (prostate androgen-regulated mucin-like protein 1)
- UBAC1 (UBA domain containing 1)
- WDR88 (WD repeat domain 88)
- RNFT1 (ring finger protein, transmembrane 1)
- EEF1A2 (eukaryotic translation elongation factor 1 alpha 2)
- ELOC (elongin C)
- SLC25A12 (solute carrier family 25 member 12)
- STRN4 (striatin 4)
- FXR2 (FMR1 autosomal homolog 2)
- BORCS6 (BLOC-1 related complex subunit 6)
- TXLNG (taxilin gamma)
- NELFA (negative elongation factor complex member A)
- ARL14EP (ARF like GTPase 14 effector protein)
- ARNT (aryl hydrocarbon receptor nuclear translocator)
- PARP16 (poly(ADP-ribose) polymerase family member 16)
- CSTB (cystatin B)
- PMPCA (peptidase, mitochondrial processing subunit alpha)
- TNFAIP2 (TNF alpha induced protein 2)
- EMX1 (empty spiracles homeobox 1)
- ERCC6L (ERCC excision repair 6 like DNA helicase)
- RTN2 (reticulon 2)
- GCC1 (GRIP and coiled-coil domain containing 1)
- CIDEB (cell death inducing DFFA like effector b)
- PRORP (protein only RNase P catalytic subunit)
- DDX18 (DEAD-box helicase 18)
- CYB561A3 (cytochrome b561 family member A3)
- RETREG2 (reticulophagy regulator family member 2)
- ZNF783 (zinc finger protein 783)
- GNG2 (G protein subunit gamma 2)
- LPAR2 (lysophosphatidic acid receptor 2)
- NTMT1 (N-terminal Xaa-Pro-Lys N-methyltransferase 1)
- KMT5C (lysine methyltransferase 5C)
- MTIF2 (mitochondrial translational initiation factor 2)
- BCAS2 (BCAS2 pre-mRNA processing factor)
- NCOA5 (nuclear receptor coactivator 5)
- PREPL (prolyl endopeptidase like)
- PPP2R2D (protein phosphatase 2 regulatory subunit Bdelta)
